# GSE173873_2_v_11_stra8_mouse

Organism: Mus musculus (genes given as human orthologs)
Source: Harmonizome dataset RummaGEO Gene Perturbation Signatures
Set type: gene perturbation
Association: gene-gene perturbation associations by differential expression of genes across RNA-seq samples from NCBI GEO
Measurement: gene expression by RNA-seq

wt17 dmso replicate wt germ cell culture vs ko12 ra replicate stra8 ko germ cell culture (RummaGEO, )

Increased expression (572):
CFL2, TNFRSF25, PPP2R5A, COL18A1, LIPE, HEG1, FAM171A1, THSD4, KCNT1, ALDH6A1, ZDHHC2, TLL2, HOXB6, WNT7A, ZNF503, KNDC1, C8orf58, HVCN1, NR6A1, PRKAR1B, TOR1AIP2, IRAK2, ZMYND15, ACOT11, CDC14A,
FAM163A, SGPL1, FCER1G, GJB1, ADAP1, MPV17L2, TM7SF3, SLC8A1, MRAS, B3GNT7, CD19, DACT2, KRT7, ELOVL6, OSBPL5, ERG, ATXN2, KIRREL2, BARHL2, NID2, FGF6, ANKRD28, RPS6KA3, MSI1, INTS3,
COXFA4L2, EGLN1, SLAIN2, SRPK1, RGS10, HOXB8, LASP1, SH3PXD2A, C1QL4, TPD52, ACAA1, WNT7B, TCERG1L, FHOD1, SOHLH2, RBP1, PRODH2, CLIC6, RSPO1, AIFM2, UPP1, PSMB10, USP24, CANT1, IQGAP2,
KPNA3, STOX1, ETS2, PAX7, KCTD14, CAMK2N1, KCND2, FZD10, SALL4, LTB, STRA8, SLC29A4, CPM, KLF9, ZIC1, STMN1, TMEFF1, ANO9, MDK, DOK4, GRIK4, SKIDA1, UBE2H, TMPRSS6, FOLR1,
PRELID2, CHST1, CYP26B1, MAB21L3, ZBTB39, MAT2A, EPAS1, TDRD3, SLC35D1, PIP5K1B, EGLN3, DEDD, BOLA2B, KBTBD11, RHOG, CD72, NPHS1, PLPPR3, GCM2, TUBB, CRHR1, NOL4L, ASCL2, WDR91, RNF220,
KISS1R, CDKN2D, FBXO27, ZIC4, TEKT1, CCDC88B, TRPT1, CCDC85C, GNA14, FNBP1, ANKRA2, PLEKHG1, ACSM3, IGSF21, EIF2AK4, HOXB4, GFRA1, U2AF1, MEX3B, PKN3, CD9, THBD, DLEU7, LAMB1, CTDSP2,
RTN4RL2, SGSM2, FOXN4, ACP5, BCO1, MNT, BRINP2, SSTR2, LIMA1, GLIS2, ADCY5, DNAH11, CREG2, RASSF3, GOT1, SERTAD4, TBATA, SPRED2, USP48, AGFG1, BLVRB, KDM2B, NME9, FAM169A, ATP23,
MBNL2, VSTM2B, ARID1A, TLE5, KDM3B, SIK1, DLGAP5, IRX3, PLEKHH2, HOXB3, RAB11FIP5, BCL10, SLC25A10, SESN2, MYH11, CHRND, CD24, PNMA8B, PHACTR1, FBLIM1, AK5, STOML1, DPPA2, SRRM3, CDK5R2,
EPOR, DPYSL5, FJX1, PIMREG, GADD45G, DNMT3B, EPHB4, CBS, TRIM24, NR2C2, UPF3B, RAB11FIP4, LAMA5, APLP1, MAP4K4, ZMIZ2, NOS1, CRYAA, MPPED2, TOX3, LGI3, B4GALNT1, ERAS, ST6GAL1, TINAGL1,
SLC25A39, ARSI, TMEM51, CAPN12, RCOR2, HOXB5, EFCC1, RCSD1, TMOD3, GREB1L, MYRIP, SMIM45, SLC8B1, CALB2, SIGIRR, TMEM217B, RNF2, SLC7A2, NR2C1, TMEM59L, NTRK2, SHANK2, CELF1, GUCA1A, ADD3,
EXTL1, LARP1B, CRMP1, CFAP92, CHST15, SBF2, PLEKHH3, FAM78A, ARHGEF10L, SLC46A2, DMRT2, DTX1, SLC4A3, CACNG4, GPRC5A, HOXB2, CTNNB1, FFAR3, NPR1, CXCL16, PRDX5, SLC38A3, KIF26A, POU5F1, EML2,
EOMES, WDFY1, SLC9A5, GUCY2C, HSD17B6, MLLT6, KIT, CCNJL, NUDT1, SRMS, NT5DC2, PIM1, HOXB1, SHISA5, APOLD1, NFIX, DRC11L, CALM2, NHS, LRP4, SMAD3, STOX2, IFI27L2, RGL3, ARMCX4,
TGM2, SRCIN1, SOBP, TMEM132B, NNAT, SOX11, NRIP1, MIPEP, NECTIN1, GDF10, SORCS3, FGF18, TLR5, SSH1, ETNK2, EPOP, HUNK, FLT1, KIF5C, VSIR, DNAH17, CRLF1, VWA1, ODAD3, PRKCH,
GYPC, ADCY10, ENTPD3, ROM1, CEND1, SLC12A7, COL6A5, ZDHHC12, SULF1, HOXB7, CLGN, COMP, SLC27A3, SYT9, FFAR2, DLX3, MAD1L1, RARB, TM4SF5, RAPGEF3, MMP9, CARD14, KIF19, NCOA3, RBKS,
ACKR3, PRPH, DUSP2, LRBA, BAIAP2L1, LARP6, LLGL2, TLE2, SH3D19, SPATA13, ESRRA, TLCD3A, ATP6V1C2, RUSC1, ZFYVE28, SRC, CORO1A, RAB43, PECAM1, ACKR5, ASB9, SHISA3, DHRS3, DAPK2, SEPTIN11,
DHX58, POGLUT2, PLXDC2, GCGR, SP5, CYREN, PCBD1, AGAP2, LIN28A, IDO2, STARD7, DCBLD2, TXNDC5, CPLANE2, ANKRD39, TP53I11, LRRC49, SEZ6, AGPAT3, SOX8, PPDPF, BCAT2, HDAC8, CEP164, NFYB,
DEF6, ADGRA3, N4BP2, UNC93B1, ANKRD23, SORT1, CLN8, TMEM255A, TMEM164, PIK3R6, TRH, PLEKHA4, ARHGEF10, SPTBN4, ZNF423, ENPP4, VEZF1, MBP, LRRC9, GPD1L, PBX2, CABP7, FNDC5, PTP4A3, NSD1,
CRTC3, TMEM37, GFRA3, HDC, ATP9A, TCP11L2, SPEN, FZD7, ADM, LBR, WSCD1, MLXIPL, TSPAN9, FADS2, NGFR, KRT73, APOA1, TPH1, BFSP1, NUP62CL, ADCK1, ONECUT3, MDFI, SFMBT2, PSORS1C2,
FAM149A, CDH23, CHD1, ACACA, DENND10, CLDN4, CYP26C1, MMRN2, ETS1, BCAN, DHDH, SHISA2, ITGA3, PLEKHA2, NXPH4, IFI30, REC8, CORO2B, MED16, FAM117A, PTF1A, CHGA, AXIN2, KNOP1, AGBL5,
GDAP1L1, PRTN3, FAM177A1, FRMPD1, WNT8B, URI1, SYNE3, PHACTR3, ZNF106, CFAP99, SLC2A3, THEMIS2, SHMT2, GALNT15, BIK, CRACD, MSMP, SKIL, GPR157, IGSF5, LRRC38, CEP97, CACNG7, GAD1, BTBD17,
OAS3, IGF2, ITGA9, ICE1, ACTL7B, SEMA4A, GPX4, CD93, GPR179, SOWAHB, TMEM252, HIF3A, DISC1, ZNF148, UTP15, RCOR1, HR, ARF4, SLX1A, GREB1, ELOVL5, PCSK9, SOX2, LYPD1, RBPMS,
TRIP10, SHROOM3, ACSL6, HIVEP2, LSR, VSX2, FADS1, LPO, PLCG2, MTOR, ARHGAP30, ANP32A, HPSE, ADGRA2, NCKAP1, CYP26A1, GLIPR2, RETREG3, TLE6, SCN5A, SLC35F2, GRAP2, RPS6KA4, ZMYM3, KCNG1,
QPRT, MSH6, SEMA4C, ANXA9, TLR3, ARHGAP33, NMT2, PLAT, HERC4, IQGAP3, ATP1B3, PDK1, MYPN, C1QL1, GPRC5C, AVEN, PRRT2, ABHD17B, NCF1, PDE4C, CCDC42, PDE9A

Decreased expression (330):
NUAK2, CASK, ZEB2, KLF5, CHST5, VCAN, GRINA, BTAF1, WIPI1, ARSJ, IRF6, CLSTN1, EGR1, PLEKHO2, PCDH12, BMPER, TJP1, FOXC2, PLS1, PTGS2, GALNT3, PLAGL1, COL2A1, TNRC6B, TGFBR2,
CACHD1, TNC, PRRX1, CD63, SLC25A4, ZFP36L2, SLTM, SNAP25, FLRT2, SIX4, FIGN, RETREG1, S100A6, FOSL2, LHFPL2, MFGE8, GCNT2, RGMA, HTR2A, FOSL1, RGS2, PARP8, ATP8B2, DPT, PDGFC,
THBS1, VIM, SFXN3, TMSB4X, FBLN2, TRIM16, PLEC, ACSS1, NEFM, PIEZO1, ANKRD1, RASSF6, COL4A2, SPARC, LRRC15, GREM2, WT1, IRX1, TCL1A, ANGPTL2, COL6A3, DLK1, HMGA2, RORC, LAMC2,
CPT1A, CREB3L1, NIBAN1, AHNAK, NIPAL1, MN1, RHBDL3, MTSS1, ANKRD63, ANXA1, RTN4, JUP, CASZ1, ANO6, IRX2, FBN1, PRKG2, CPE, DOCK8, PLXNB2, FOXG1, GABARAPL1, HLX, CREBRF, COL1A1,
CLTB, ARF3, RASGRF1, CD34, TIMP1, STX3, FYB1, CAMK2D, GPX8, LAMP2, SALL3, ARHGEF17, DHRS9, DCLK1, ARL6IP5, PCDHGC3, PIP4K2A, CAPRIN2, HMGCL, GLMP, HSPB8, LMNA, TDRD5, AXL, FOS,
IL33R, PHLDA1, SCN7A, CRYBG1, PIK3C2B, SCRN1, RGL1, MGP, TSPAN8, MAPK11, RND3, TULP4, TRIO, MEST, LGALS1, NGF, COL6A1, AP1M2, PTN, PALLD, TM4SF1, ZNF654, KLHDC8A, EGR2, METRNL,
SYNE4, TMEM178B, PCDH19, VGLL4, SLPI, RUNX2, ANKRD13D, PROS1, GCNT4, WDR81, EMP3, BMI1, LONP2, MME, EPS8, PTGS1, KCNH3, FGF7, MPG, CAPS2, TPBG, DAB2, SAMD5, DST, GSN,
TIMP2, TPP1, AEBP1, SLC6A8, INF2, FANK1, MAST4, MORC1, BHLHE41, CAV1, CALD1, PLK2, LBH, CYP2U1, GSTO1, LOXL1, ANKRD12, PLA2R1, PTGER4, SEC24D, CTSD, IGSF11, ZCCHC12, ARID5B, TBX3,
GHRL, AMOT, CLIP4, EFCAB6, THSD7A, MAP3K5, SERPINH1, DRC9, WNT3, COL4A1, NRDC, RHOJ, TSPAN11, EYA1, ENO2, STAT3, TTN, ASAP1, FOXA2, OAF, MTSS2, TTLL6, NIBAN2, NEB, NAV3,
SVEP1, ELL3, FBXO32, FER1L6, ADGRG1, OSBPL3, SYDE1, MAP1S, ARHGDIB, SLIT2, EP300, RSPO2, ALCAM, OVOL2, ERICH3, ANXA5, SLC16A4, GREM1, OPTN, RET, CRB3, CCL2, TOB1, SLC7A5, KDELR3,
QTGAL, PALM3, GHDC, IRF2BP2, CPEB1, ZNF750, ANGPTL4, PDE4B, AHNAK2, DEPDC7, CACNB1, CD44, LAYN, COL6A2, MAEL, FRRS1, FLNA, MYOF, FTL, THY1, PARP3, IL13RA1, ZNF467, PRR7, INHBA,
ANTXR2, CAV2, KIAA1217, CXorf58, GABARAP, CSF1, OSMR, SH3BP4, HSF5, MTHFSD, NRP1, ADAMTS9, EMP1, TMEM63A, AREG, NANOS2, ECM1, SH3BP1, PWWP3B, ATP6V1B2, MAP7, ARC, IRS2, ENC1, POLR2A,
AK9, CSPG4, DTNA, SLC30A1, HAS2, SSH3, RASSF8, ACTN2, GGTA1, NR2F2, CLCF1, PCP4L1, EREG, CHRNA4, STAT5A, LGR5, CCN1, TUBB2A, EFNB2, APBA1, JPH4, S100A11, SIX1, SERPINE1, POSTN,
PRNP, BATF, IL33, BARX1, FTH1

Study: GSE173873
Link: https://rummageo.com/term-search?q=GSE173873
